# BRD-K77743611

Organism: Homo sapiens
Source: Harmonizome dataset LINCS L1000 CMAP Chemical Perturbation Consensus Signatures
Set type: small molecule perturbation
Association: gene-small molecule associations by differential expression of gene following small molecule perturbation
Measurement: gene expression by L1000 assay

Increased expression (190):
DNMBP, EMP3, ZNF385D, COLGALT2, PIGG, NOLC1, ARHGEF40, RXRG, TAPBPL, FCGRT, HYDIN, STX2, KRT1, TPBG, DRD3, ECI2, CXCL14, LITAF, NIBAN1, GRB10, PPP1R11, MMS19, KRT37, RTL8C, ENTREP3,
ACLY, ARMCX3, IGFBP6, CMA1, NME4, COL9A3, MS4A2, CYTL1, ZNF154, RBM28, BEX3, MAP2K6, TTLL5, MYLIP, DXO, COL13A1, ZNF609, ADGRE5, WWC3, PIGR, C11orf21, GLIPR1, SMAGP, SALL1, IL1RAPL1,
ESRRB, ITGB1, ANGPTL7, HMGA2, RGS19, ZKSCAN3, CAPN2, PPP2CB, FN3KRP, ESPN, HSPB1, FMO4, FZD2, LDLRAP1, NUP205, EFEMP2, FABP3, AQR, INTS9, DPAGT1, THNSL2, LYPLA2, GPR20, FOXC2, GLCE,
ADAMTSL2, ACSM3, GDNF, AFF3, LRRC17, MAP4K4, LRP5L, TRO, TEX261, AQP3, FNDC3B, TMEM131, CHST11, TRIOBP, IL11, TPSAB1, CPA3, RIPOR1, CALML3, IL11RA, RING1, TCTN3, PARP4, NOC3L, MAGIX,
PDK1, ITPRID2, MYEF2, SLCO4C1, H2BC9, AP3B1, FZD7, SMARCAL1, OLFML2A, SLC29A1, SOX9, ACACB, ACO1, PDIA4, STAT6, NGFR, TRAM2, HARS2, RET, SLC46A3, IGFALS, ITGA7, AKR1D1, PLCE1, CUTA,
ANO2, FAM215A, HGF, ENAH, ARL2, SORD, PI15, STK39, GNS, PDE6B, STAB2, STAB1, NEK9, DIO3, S1PR2, EXOSC10, FEZ2, FOXD1, KLF2, HOXA2, GRAP2, ARHGAP19, DDX27, COPZ1, TNMD,
ERLIN1, TNS2, TFPI, PLOD1, CISD1, NMB, ARL4C, TFPI2, CORO2B, PDCD11, MATN4, DAD1, FOSL1, SLCO2A1, AHCYL2, CD177, PLSCR3, SLC39A2, LMAN2L, PDLIM4, HLA-C, EPHA7, ARHGAP15, ADD3, VIM,
SH2B3, MXRA8, APP, SRSF4, TGFA, ARMCX2, BLVRA, MAN2A1, CHRNA9, SLC2A6, UCK2, ZNF197, SEPTIN9, CDA, MAGEC3

Decreased expression (218):
GMNN RAB2A HSP90B2P ETS2 ITGB5 LAT2 CNOT6 UBE2W STK25 MGAT1 ATP2B2 KRT23 MTDH NAA50 HACD2 CACNA1D GTF3C5 TMEM106B ZNF443 SPAG1 CYP3A5 AKAP11 MAPK1IP1L COL10A1 MIA3
LRRC40 GRHL2 NOL4 PASK ADAP1 GCH1 RNF139 ZNF200 RNF6 PYGB ASIC2 GPNMB ZC2HC1A CSK DCAF15 WASL DLGAP2 MISP LOXL1 SCN2A SYN1 HPS5 KCND2 TMPRSS4 CACNG3
UBQLN3 CPNE3 ZNF350 THOC7 PLCB1 RBM38 TDO2 FRMPD4 MYOM1 PDLIM5 SPTBN2 TYW2 CEP15 VPS4B BSN MICU2 PLXNB1 CHTOP SP4 DKKL1 ZNF337 PRND ST6GALNAC5 SAMD9 CRB1
RASSF7 HPCAL4 E2F1 ENTPD6 INTS1 GPSM2 KIF25 THBS1 SCN3B ACTL6B STAG3 BCL7A GPR17 DHPS CHODL PRMT2IP ASF1B VAPA SIM2 KIAA0319 HTR1E MCM4 PDLIM3 LMTK2 FARP2
SYMPK RB1CC1 WT1 RIMBP2 ZCCHC10 PCLO GAD2 AZIN1 ACRV1 PSMG2 SAR1B SHANK2 RRM2 ZIM2 PSMC6 DEDD ASRGL1 PSG4 OBI1 NDUFA5 TMEM9B RFK ESRRA STK38L ENC1
C21orf91 OXCT1 CTSD SOS2 CASP3 NUSAP1 ALDH3A2 ABI1 AOX1 AASDHPPT CDH13 EIF3M SAC3D1 RNF31 DYRK1B IZUMO4 CCDC7 ALS2CL SMNDC1 ANKRD12 EED FRMD4B GAPDHS CYRIA MC4R
CGREF1 SLFN12 YJU2 RAP1A PPP1CB S100A14 TCP11 OLR1 C2CD2L RUNDC3A BTBD8 ZNF432 DOCK4 AAK1 TMEM168 PMS2P5 THBS2 SEPHS2 C1orf159 TAF5L ZNF195 COMP GYG1 CCNG2 TLL2
OSBPL8 MYT1L KDM5C MTMR6 ONECUT1 RPP38 KLK8 ZNF136 MRPL4 ERGIC2 DEAF1 SYNDIG1 TFRC KLK11 TAF2 SLC38A1 COIL RPS7 LRRC8E CRNKL1 KIF3A BRWD1 PMS2P3 TFAP2A TOP6BL
LIMK2 ZPBP TSG101 YTHDF3 CD70 BGN PMAIP1 MTCH2 TMX1 DAAM1 DUSP4 RASAL1 FMR1 PIN1 CMTM6 STXBP3 PLPPR2 CORT
